CPC014 HCC515 6H-BRD-U25771771-10.0
Homo sapiens, Enrichr library LINCS L1000 Chem Pert

Set type: genes differentially expressed after treatment with a drug or compound
Resource: https://clue.io/

Up-regulated or higher (72):
FBXO24 EDA2R NPHP4 FBXL12 EDA NPEPL1 SOD2 HIGD1B CXCL5 TLCD3A COL4A3 ARID3B GUCY1B2 PKLR NTRK2 BRD3OS RREB1 MARS1 ENTREP3 TCF12 CYTH1 KIAA0753 DLGAP2 ZSCAN32 RPL18
ITPR2 GNB5 ELP4 GLRX WNT7A TRIM13 EIF3A ANXA2P2 FAM120A AGFG2 FOXM1 MAP2K2 ABR STK10 FZD2 CD7 CACNA1D RPA1 CHRDL1 HUS1 SPINK2 FAM53C CLASP2 WSB2 NCR3
ATP6V0E1 GUCY1B1 MTMR7 C2CD5 FRS2 PPP1R17 REEP4 GRIK1 RFPL2 SLC3A2 SRC RGS5 PTK2B PLXNA1 DICER1 ACOX1 NOTCH1 NBR1 CBLL1 MEIS3P1 HIGD2A CDK4

Down-regulated or lower (65):
ABCA5, ABCA6, ABHD6, ACSBG1, ADAMTS7, AHNAK, AK2, AKR1B1, ALX3, AMACR, ANKRA2, ANXA11, AP1M2, APEH, APOA1, APOC1, AQP1, ARHGAP26, ARMC9, ARPC2, ASMT, ATXN1, AURKA, BAHCC1, BCR,
BHLHE40, BRAP, CA4, CAPN6, CDC14B, CDC40, CENPS, CEP68, CLN5, CLU, DCAF6, DCAF7, DDX28, DICER1, DOC2B, DRAM1, DTNB, EED, EHMT1, ENPP1, ENSA, EZH2, FAM149B1, HDAC6, HLA-DMA,
HNRNPH2, HNRNPM, HOMER2, HOXA11, IGFBP6, IPO9, KAT8, LINC01565, LPGAT1, MIA2, NIPSNAP1, NOLC1, PLEKHH3, SH3BP5, SMNDC1
